# CPC006 SNUC5 6H-quinine hemisulfate salt monohydrate-10.0

Organism: Homo sapiens
Source: Enrichr library LINCS L1000 Chem Pert
Set type: genes differentially expressed after treatment with a drug or compound
Resource: https://clue.io/

Up-regulated or higher (106):
- AAMDC (adipogenesis associated Mth938 domain containing)
- ABCB6 (ATP binding cassette subfamily B member 6 (LAN blood group))
- ACOT9 (acyl-CoA thioesterase 9)
- ACSF2 (acyl-CoA synthetase family member 2)
- ADCY2 (adenylate cyclase 2)
- AKR1C1 (aldo-keto reductase family 1 member C1)
- ANK1 (ankyrin 1)
- ANKRD12 (ankyrin repeat domain 12)
- ANXA11 (annexin A11)
- APOC4 (apolipoprotein C4)
- APOE (apolipoprotein E)
- APOL1 (apolipoprotein L1)
- APOOL (apolipoprotein O like)
- ARHGAP19 (Rho GTPase activating protein 19)
- ARHGAP22 (Rho GTPase activating protein 22)
- ARHGAP35 (Rho GTPase activating protein 35)
- ARHGEF6 (Rac/Cdc42 guanine nucleotide exchange factor 6)
- ASGR2 (asialoglycoprotein receptor 2)
- ASH1L (ASH1 like histone lysine methyltransferase)
- ATF7IP (activating transcription factor 7 interacting protein)
- ATG12 (autophagy related 12)
- ATG3 (autophagy related 3)
- ATP5F1D (ATP synthase F1 subunit delta)
- ATXN10 (ataxin 10)
- BAX (BCL2 associated X, apoptosis regulator)
- BCAP29 (B cell receptor associated protein 29)
- BCL2 (BCL2 apoptosis regulator)
- BFAR (bifunctional apoptosis regulator)
- BID (BH3 interacting domain death agonist)
- BNC1 (basonuclin zinc finger protein 1)
- BRCA2 (BRCA2 DNA repair associated)
- C6orf62 (chromosome 6 open reading frame 62)
- CACNB1 (calcium voltage-gated channel auxiliary subunit beta 1)
- CALCRL (calcitonin receptor like receptor)
- CASKIN2 (CASK interacting protein 2)
- CASQ1 (calsequestrin 1)
- CBFA2T2 (CBFA2/RUNX1 partner transcriptional co-repressor 2)
- CBLB (Cbl proto-oncogene B)
- CCND2 (cyclin D2)
- CCT8L2 (chaperonin containing TCP1 subunit 8 like 2)
- CD207 (CD207 molecule)
- CD81 (CD81 molecule)
- CD93 (CD93 molecule)
- CDH6 (cadherin 6)
- CDK10 (cyclin dependent kinase 10)
- CIB2 (calcium and integrin binding family member 2)
- CIRBP (cold inducible RNA binding protein)
- CLN3 (CLN3 lysosomal/endosomal transmembrane protein, battenin)
- CLN8 (CLN8 transmembrane ER and ERGIC protein)
- CRB1 (crumbs cell polarity complex component 1)
- CYP2A7P1 (cytochrome P450 family 2 subfamily A member 7 pseudogene 1)
- CYP2D6 (cytochrome P450 family 2 subfamily D member 6 (gene/pseudogene))
- DCAF11 (DDB1 and CUL4 associated factor 11)
- DEFB1 (defensin beta 1)
- DGCR6L (DiGeorge syndrome critical region gene 6 like)
- DICER1 (dicer 1, ribonuclease III)
- DOCK9 (dedicator of cytokinesis 9)
- DYNC1LI2 (dynein cytoplasmic 1 light intermediate chain 2)
- ECEL1 (endothelin converting enzyme like 1)
- EIF3K (eukaryotic translation initiation factor 3 subunit K)
- EP300 (EP300 lysine acetyltransferase)
- EPB41L1 (erythrocyte membrane protein band 4.1 like 1)
- ERCC2 (ERCC excision repair 2, TFIIH core complex helicase subunit)
- ERG (ETS transcription factor ERG)
- FGA (fibrinogen alpha chain)
- FOXJ3 (forkhead box J3)
- GAPDH (glyceraldehyde-3-phosphate dehydrogenase)
- H2AC11 (H2A clustered histone 11)
- HCG4B (HLA complex group 4B)
- HMG20B (high mobility group 20B)
- HSD17B14 (hydroxysteroid 17-beta dehydrogenase 14)
- IDH2 (isocitrate dehydrogenase (NADP(+)) 2)
- IFRD1 (interferon related developmental regulator 1)
- KCNC3 (potassium voltage-gated channel subfamily C member 3)
- KCNJ3 (potassium inwardly rectifying channel subfamily J member 3)
- KDM6A (lysine demethylase 6A)
- KIF20A (kinesin family member 20A)
- KIF25 (kinesin family member 25)
- KLHL25 (kelch like family member 25)
- LINS1 (lines homolog 1)
- LMF2 (lipase maturation factor 2)
- MTHFD2 (methylenetetrahydrofolate dehydrogenase (NADP+ dependent) 2, methenyltetrahydrofolate cyclohydrolase)
- MYLK (myosin light chain kinase)
- OR10J1 (olfactory receptor family 10 subfamily J member 1)
- PARM1 (prostate androgen-regulated mucin-like protein 1)
- PDHX (pyruvate dehydrogenase complex component X)
- PMAIP1 (phorbol-12-myristate-13-acetate-induced protein 1)
- PRKX (protein kinase cAMP-dependent X-linked catalytic subunit)
- RAB5A (RAB5A, member RAS oncogene family)
- RAD51B (RAD51 paralog B)
- RBM6 (RNA binding motif protein 6)
- RETREG2 (reticulophagy regulator family member 2)
- RGS9 (regulator of G protein signaling 9)
- RINT1 (RAD50 interactor 1)
- SDHAF3 (succinate dehydrogenase complex assembly factor 3)
- SNHG20 (small nucleolar RNA host gene 20)
- SPP1 (secreted phosphoprotein 1)
- SYT1 (synaptotagmin 1)
- TPI1 (triosephosphate isomerase 1)
- TRMT5 (tRNA methyltransferase 5)
- TSPAN6 (tetraspanin 6)
- WDR26 (WD repeat domain 26)
- ZNF148 (zinc finger protein 148)
- ZNF33B (zinc finger protein 33B)
- ZRSR2 (zinc finger CCCH-type, RNA binding motif and serine/arginine rich 2)
- ZSCAN12 (zinc finger and SCAN domain containing 12)

Down-regulated or lower (138):
- ACAA1 (acetyl-CoA acyltransferase 1)
- ADAM17 (ADAM metallopeptidase domain 17)
- ADCY9 (adenylate cyclase 9)
- ADGRE5 (adhesion G protein-coupled receptor E5)
- ADRA1A (adrenoceptor alpha 1A)
- AKAP13 (A-kinase anchoring protein 13)
- AKAP5 (A-kinase anchoring protein 5)
- ALDH9A1 (aldehyde dehydrogenase 9 family member A1)
- ALDOA (aldolase, fructose-bisphosphate A)
- ANKRA2 (ankyrin repeat family A member 2)
- ANP32E (acidic nuclear phosphoprotein 32 family member E)
- AOX1 (aldehyde oxidase 1)
- AP1M2 (adaptor related protein complex 1 subunit mu 2)
- APEH (acylaminoacyl-peptide hydrolase)
- APIP (APAF1 interacting protein)
- AQP9 (aquaporin 9)
- ARHGAP28 (Rho GTPase activating protein 28)
- ARHGAP33 (Rho GTPase activating protein 33)
- ARID5A (AT-rich interaction domain 5A)
- ARMH3 (armadillo like helical domain containing 3)
- ARPC2 (actin related protein 2/3 complex subunit 2)
- ASB4 (ankyrin repeat and SOCS box containing 4)
- ATF5 (activating transcription factor 5)
- ATP1B1 (ATPase Na+/K+ transporting subunit beta 1)
- ATP2B1 (ATPase plasma membrane Ca2+ transporting 1)
- ATRAID (all-trans retinoic acid induced differentiation factor)
- ATXN2L (ataxin 2 like)
- BAD (BCL2 associated agonist of cell death)
- BATF (basic leucine zipper ATF-like transcription factor)
- BCKDHB (branched chain keto acid dehydrogenase E1 subunit beta)
- BECN1 (beclin 1)
- BEX4 (brain expressed X-linked 4)
- BLTP1 (bridge-like lipid transfer protein family member 1)
- BMP2 (bone morphogenetic protein 2)
- BNIP3 (BCL2 interacting protein 3)
- BTF3P11 (basic transcription factor 3 pseudogene 11)
- CA12 (carbonic anhydrase 12)
- CACNB2 (calcium voltage-gated channel auxiliary subunit beta 2)
- CBX8 (chromobox 8)
- CCDC40 (coiled-coil domain 40 molecular ruler complex subunit)
- CCDC91 (coiled-coil domain containing 91)
- CD33 (CD33 molecule)
- CDC16 (cell division cycle 16)
- CDK5RAP3 (CDK5 regulatory subunit associated protein 3)
- CDK7 (cyclin dependent kinase 7)
- CDX4 (caudal type homeobox 4)
- CEBPZ (CCAAT enhancer binding protein zeta)
- CERS4 (ceramide synthase 4)
- CETN3 (centrin 3)
- CFAP68 (cilia and flagella associated protein 68)
- CFLAR (CASP8 and FADD like apoptosis regulator)
- CHEK1 (checkpoint kinase 1)
- CLEC1B (C-type lectin domain family 1 member B)
- CLN8 (CLN8 transmembrane ER and ERGIC protein)
- CLTB (clathrin light chain B)
- CMPK1 (cytidine/uridine monophosphate kinase 1)
- CNOT3 (CCR4-NOT transcription complex subunit 3)
- CNOT6 (CCR4-NOT transcription complex subunit 6)
- CPED1 (cadherin like and PC-esterase domain containing 1)
- CPNE3 (copine 3)
- CRIPT (CXXC repeat containing interactor of PDZ3 domain)
- CTNNAL1 (catenin alpha like 1)
- CUL4B (cullin 4B)
- DCP1A (decapping mRNA 1A)
- DCPS (decapping enzyme, scavenger)
- DLEC1 (DLEC1 cilia and flagella associated protein)
- DNMT1 (DNA methyltransferase 1)
- DSG2 (desmoglein 2)
- DTNA (dystrobrevin alpha)
- EAF2 (ELL associated factor 2)
- EIF5A (eukaryotic translation initiation factor 5A)
- EML3 (EMAP like 3)
- ENOPH1 (enolase-phosphatase 1)
- ENPP1 (ectonucleotide pyrophosphatase/phosphodiesterase 1)
- ENTREP3 (endosomal transmembrane epsin interactor 3)
- EP400 (E1A binding protein p400)
- ESRRA (estrogen related receptor alpha)
- ETHE1 (ETHE1 persulfide dioxygenase)
- EVPL (envoplakin)
- EXTL1 (exostosin like glycosyltransferase 1)
- FANCI (FA complementation group I)
- FASTKD5 (FASTK mitochondrial RNA regulator 5)
- FBXO40 (F-box protein 40)
- FERMT2 (FERM domain containing kindlin 2)
- FKBP14 (FKBP prolyl isomerase 14)
- FNDC11 (fibronectin type III domain containing 11)
- FXYD3 (FXYD domain containing ion transport regulator 3)
- GAS2L1 (growth arrest specific 2 like 1)
- GATA3 (GATA binding protein 3)
- GNL3L (G protein nucleolar 3 like)
- GPC4 (glypican 4)
- GPR65 (G protein-coupled receptor 65)
- GRIK1 (glutamate ionotropic receptor kainate type subunit 1)
- HAVCR1 (hepatitis A virus cellular receptor 1)
- HBB (hemoglobin subunit beta)
- HMGCR (3-hydroxy-3-methylglutaryl-CoA reductase)
- HNRNPL (heterogeneous nuclear ribonucleoprotein L)
- IDS (iduronate 2-sulfatase)
- IFI44L (interferon induced protein 44 like)
- IGFBP3 (insulin like growth factor binding protein 3)
- IGHM (immunoglobulin heavy constant mu)
- INTS9 (integrator complex subunit 9)
- KLHL21 (kelch like family member 21)
- LEPR (leptin receptor)
- MPP3 (MAGUK p55 scaffold protein 3)
- MTNAP1 (mitochondrial nucleoid associated protein 1)
- MYCBP2 (MYC binding protein 2)
- NALF2 (NALCN channel auxiliary factor 2)
- NAXD (NAD(P)HX dehydratase)
- NPRL3 (NPR3 like, GATOR1 complex subunit)
- NRGN (neurogranin)
- NRXN2 (neurexin 2)
- NUDT21 (nudix hydrolase 21)
- PHC1 (polyhomeotic homolog 1)
- PIN1 (peptidylprolyl cis/trans isomerase, NIMA-interacting 1)
- PREPL (prolyl endopeptidase like)
- PRPF4 (pre-mRNA splicing tri-snRNP complex factor PRPF4)
- PWP1 (PWP1 homolog, endonuclein)
- RASGRP2 (RAS guanyl releasing protein 2)
- RB1 (RB transcriptional corepressor 1)
- RPA1 (replication protein A1)
- RREB1 (ras responsive element binding protein 1)
- SFRP1 (secreted frizzled related protein 1)
- SGCB (sarcoglycan beta)
- SLC25A13 (solute carrier family 25 member 13)
- SPDL1 (spindle apparatus coiled-coil protein 1)
- STX4 (syntaxin 4)
- TBX19 (T-box transcription factor 19)
- TES (testin LIM domain protein)
- TMEM132A (transmembrane protein 132A)
- TXNRD1 (thioredoxin reductase 1)
- UBR7 (ubiquitin protein ligase E3 component n-recognin 7)
- WASF3 (WASP family member 3)
- WASHC3 (WASH complex subunit 3)
- YIPF1 (Yip1 domain family member 1)
- ZNF821 (zinc finger protein 821)
- ZNF83 (zinc finger protein 83)
- ZWINT (ZW10 interacting kinetochore protein)
